Organism: Homo sapiens
Source: Harmonizome dataset LINCS L1000 CMAP Chemical Perturbation Consensus Signatures
Set type: small molecule perturbation
Association: gene-small molecule associations by differential expression of gene following small molecule perturbation
Measurement: gene expression by L1000 assay

Increased expression (251):
SYPL1, POPDC3, STMN1, TSPAN8, MTHFD2, BECN1, MYRF, ADIPOR2, RRAS2, CBFA2T2, STAT4, CD19, MMP19, MID1IP1, RTF2, PDE4DIP, KIF21B, CXCL3, MPC2, SEMA3C, ARHGAP26, TNFRSF1B, UBE2A, PTPN22, CPNE3,
PLA2G2A, KPLCE, CSNK2B, BEST1, CUL4B, CTCF, ATP1B1, PRKACA, SNHG32, CCNI, GNB5, HDAC1, PCYOX1L, SMNDC1, NRDC, UGT2B15, HADHA, KYNU, KHDC4, AMHR2, CSH1, NBR1, TTC19, VAV1, TBPL1,
ZDHHC7, HTATSF1, TCL1A, TBC1D5, GPR183, SRD5A1, ANKRD10, DEDD, PPIEL, CLK2, PIGN, ACTN2, PHGDH, SERINC5, SMARCC1, IL23A, NXF3, NFYC, ZIM2, NUDT11, MROH7, SCML2, RNF114, PDCD4, PREP,
GH2, KCNE2, CYP2E1, NAP1L1, RAE1, CLEC2B, GFPT2, USP22, LIF, SMCP, R3HDM2, LPGAT1, PRKCB, TMX4, TM4SF4, MUC5B, IL1R1, DAP3, STC1, SPOP, TBX21, COLEC12, MEAF6, URI1, MAP2K3,
GLO1, CDKAL1, HOXD10, NDUFV2, NUDCD3, SMS, SERPINA5, OARD1, MUC13, COLQ, CXCL1, CEACAM3, PDIA2, HOXC11, BACH2, SEMA3A, TCAF1, CUL9, FCMR, EIF3F, ALDH9A1, COPS8, HABP2, CHST4, ELK1,
PIK3CD, KLRK1, POM121L2, ADIPOR1, NOCT, OBP2A, NME8, ZCCHC24, STK38, PPFIA2, TOB1, PROP1, ZNF451, SETDB1, AP1G1, ADAM20, SLC35B1, C14orf132, SMARCD2, CREM, FGL1, CDH17, ITGB2, TTLL3, TUBA1A,
CSHL1, COLEC11, BLMH, RPS11, CSNK2A2, BDKRB1, TGM5, C11orf21, ANXA13, NAXD, HSPB3, ILRUN, EIF4A2, TFF1, ADAM28, CCKAR, HS2ST1, RPS6KB1, FMNL1, ULK1, ANGEL1, ANK3, PCDHGA9, EPS8L3, LARP6,
STX16, ABCA5, SEMA4D, CMPK1, TXNRD1, SCN3B, BICRAL, FKBP6, RBM38, FGB, ZNF3, ADGRG2, C14orf93, CYB5R1, FDFT1, NKX3-1, GBA1LP, ATP5IF1, SERINC3, RGS17, PAK3, TRIP12, SHOX, PLCG2, DCLRE1B,
MAP2K4, CAV3, SMPD3, TCL1B, DLK1, HECA, NCAM1, KHDRBS1, TDO2, SUN2, CXCL8, C5AR1, PLAU, PTPN2, SSTR4, PPP1R1A, RUNDC3A, MYOM1, TNFRSF13B, MT1M, ATF5, LAMP2, DHPS, PDE8A, FGGY,
MYOT, ERMP1, ADNP, APH1B, SLC25A28, C6orf62, CRLF3, EHF, NPTXR, KLRD1, MLPH, OLFM1, DPY19L1P1, LPAR2, PGAP4, MYBPC1, PRPH2, NPC1L1, PPT2, CBLIF, ATP6V1A, WDR44, FNDC11, CYP1B1, RAB11FIP1,
SLC7A8

Decreased expression (303):
NIN, NKX2-1, TSPAN12, CPLANE1, ARHGDIB, NUFIP1, GYPE, FAIM, RAB11FIP3, DIS3, COG2, LRP2, SULT1E1, MORC1, ANOS1, DMC1, RGS5, SPARCL1, NKX3-2, LINC00939, ERG, PMM2, GLP2R, STXBP2, HGS,
ZNF702P, PIH1D1, RAVER2, SCAND1, SOSTDC1, ICAM2, ANKRD36BP2, VAMP8, KRT6A, MYCT1, CDY1, SIRT7, CDH12, KCNAB1, TLL1, ZNF696, SFTPB, ZNF512B, AQP4, THPO, HYAL2, ABCD2, KDR, MTPAP, KRT6B,
KIAA1549L, MCF2L2, ROCK2, SPRYD7, SULT2A1, AGBL3, TGFB1I1, ADGRB3, TTPA, WDR45B, MROH9, KL, COX6A1, ZNF345, HOXA7, FLT1, SCRN3, GABRD, COL4A1, TRADD, MCAM, ZNF12, JRKL, DHFRP3, EMCN,
GYPA, CCND1, CSNK1E, RARS2, JMJD4, DBP, A2M, HOPX, IFNA2, SUB1, ROS1, NDUFAF7, FAM120C, CCDC144A, BPESC1, PCDHA2, MAP3K7CL, SNCAIP, VANGL1, DRC8, PRDX2, DDO, MAML3, DENND1A, ECH1,
TMEM204, OSBPL10, HOXA5, ZNF271P, ARL5A, AQR, ITGA1, MTTP, ZNF155, CEP70, SREK1IP1, QPCTL, P2RY1, ZNF157, TBX4, NPEPL1, SLC7A9, SFN, SCN1A, CHM, RPE65, ACOX3, AMOT, ASPSCR1, GFI1B,
CDH5, PAXIP1, ADH6, SPACA1, KLF8, NOP10, GDNF, F2RL3, PLS3, RIT2, IQCH, FOXE1, PURG, FCGR1A, MSX2, TMX2, COL4A2, CCDC82, ACOX2, TAS2R9, NOC3L, KXD1, SBSPON, PEX14, PXDC1,
SLC75A1, UBE2J1, SLC30A10, SPOCK3, PDE3A, LDHB, YAP1, RAG2, CNTN6, DAD1, TRPC6, TMEM106B, PEX26, MRPL46, KRT16, PIN1, LINC00474, GABRG2, LGI1, FOXF2, PRG2, CFL1, MTG1, QPRT, AMELX,
TACSTD2, SFTPA2, FXN, LRRTM4, ACTR5, SLC5A12, SYCE1L, CAVIN1, ZNF484, FOLR1, SOWAHC, SLC47A1, GBA3, F2R, MAGIX, ALPK3, CCDC57, GRIK1, SMPDL3A, MAGEB1, MYH15, MYEF2, KIF5B, TRMT44, MAGEA11,
CCDC51, PUM3, LIMCH1, UGT2A3, S100A10, SYNJ2BP, LRP1B, OXLD1, SPRR1B, PLEKHA5, FGF14, SLC38A10, TAF1B, DNM1L, HNRNPA3P1, RAD21L1, ANXA1, BRCA2, TUBB4B, ITGA8, ZNF214, SNHG20, ZNF81, TRIB3, POLR1F,
ART4, ECHDC3, THUMPD2, MRPS14, ZNF573, AAK1, CPB1, ENPEP, GTPBP10, ZBED2, FKRP, LOC730101, PPL, ZNF711, DOLPP1, KSR1, JPH3, RAPGEF4, MGAT4C, CAVIN3, TFB1M, CERS4, MRPS2, FGFBP1, IMPG1,
ZNF471, NR1D2, SAMD4A, RMND1, PPBPP2, DDX1, RAB38, SCO2, PLXNA2, CYB5A, ODR4, IFNA8, KLHL23, BRIX1, SLCO2A1, CENPE, CT62, FZD4, SLC22A4, AZGP1P1, HAVCR1, ZNF571, NT5DC2, GALR1, CA5A,
CYP7A1, CLIC2, RASIP1, KNL1, ADAM3A, MAP7D3, NARS1, ADGRF5, SALL1, CEP83, SNRPD2, UQCR10, RSL1D1, CLCA3P, ZNF385D, SLC10A2, SLCO1C1, ZNF234, TENM1, TGFBRAP1, MCM5, TOR4A, VHL, ZNF804A, ZBTB38,
WSCD1, FBLN5, OR2B2

Gene set: BRD-K33956247
